Organism: Homo sapiens
Source: Harmonizome dataset Carcinogenome Chemical Perturbation Carcinogenicity Signatures
Set type: small molecule perturbation
Association: gene-small molecule perturbation associations by differential expression of gene following small molecule perturbation
Measurement: gene expression by L1000 assay

Increased expression (8):
MYBL2, ANO10, ZNF589, GNAI1, CDC25A, MYLK, CEBPD, ZNF274

Decreased expression (9):
- SNX7 (sorting nexin 7)
- GOLT1B (golgi transport 1B)
- PLIN2 (perilipin 2)
- PDLIM1 (PDZ and LIM domain 1)
- DHRS7 (dehydrogenase/reductase 7)
- RECQL (RecQ like helicase)
- MT1X (metallothionein 1X)
- HEBP1 (heme binding protein 1)
- S100P (S100 calcium binding protein P)

Gene set: CRCGN015_HEPG2_48H:F10
cyclohexylamine.hcl 101.47 um perturbation at 48 h in HEPG2 (Carcinogenome)
